# FOXF2 (DataSet_03_087)

Organism: Homo sapiens
Source: KnockTF
Method: differential expression after knockdown or knockout of a transcription factor or cofactor; direction is not given

Most changed genes, in the source's order (500):
HMOX1 UCN2 EDEM1 TMED2 SSX2IP PLAU SNRPD1 ITGA2 SLC2A3 FOXF2 TXNIP CST1 PLAC8 PPP1R15A CHAF1B KIR2DS4 ZNF260 DYNLL2 SERPINH1 CA9 ABCB6 UCP2 TMEM63C SNCG CDC20
BAMBI SLC4A11 CEP68 SLCO4A1 STK32C SLC39A11 WASHC3 TXNRD1 SAT1 E4F1 SLC25A19 COX7B2 TNFRSF21 ZMAT3 FABP6 PRAMEF22 TMEM71 MTRFR CUEDC2 SPSB2 R3HCC1 NPTXR SCARB2 WDR55 OR2T3
C3orf52 MOGS IL11 TMEM158 HES6 FLVCR2 MTMR9 PADI4 OR4C45 RAB11FIP3 AKR1C2 MT1X LTAP1 G6PD HSPA5 TMCO5A JUP EIF1AD TXNL1 HIRIP3 RP9 DPCD S100A4 LRRC8A CSF2
NTF3 HES4 APOBEC3B ANKH PPIL1 ABHD14B SNRNP27 ACY1 MZT1 KRTAP5-4 UBN1 LYPLA2 SALL2 SPIRE2 SCOC ADH1A CDHR4 TBX2 MRPL33 HOOK1 KIFC2 PIP5K1C IER3 TIMM9 NAP1L5
ARPC1A AP1G2 LDHAL6A CHURC1 TNFRSF10C PLD2 CUTC SAP30L SLC35B2 MANF ZNF185 HMGA2 IGF2BP3 PROCR GRIN3B ZNF521 CD163L1 CCL2 KIF2C PRTFDC1 PCBD2 SF3B5 CMTM8 BIRC5 SHISA5
OR14C36 TBC1D17 CFAP68 UBASH3B MED6 STN1 DIRAS1 BAX TMEM208 CLN8 DYNLRB1 KLK9 TP53 MPV17 IL7R AICDA CCL11 PPARGC1A CNOT6 TMEM45B RBM33 CRNN PPIC PLIN3 PLEKHG4
SYNPO PDE6H RPL23A G2E3 TRAPPC4 ADCK2 POU4F2 SLC20A1 PMEPA1 ENY2 GSTA5 ZNF444 HERC5 ZZEF1 NDRG1 GPC3 MYO1A DDX55 GOLGA3 CTSZ LINC02878 ARHGAP18 PDE6D DYNLL1 IDO1
ABHD4 VCX CRNDE RIDA CNGB1 TMEM121 H2AC20 KCNK17 VIPR1 NDST1 WEE1 PCDH15 ANKRD11 AMOTL2 CPS1 CAD GRAMD4 NFKB1 FOXC1 GFOD2 FCHO1 GTF2H5 MRPL41 TCTN2 DNAJC24
CCDC97 WDR81 ZBTB5 MZT2B GPN2 MED22 PRDM8 HTR3C LOC642236 DBI ZNF791 SPINK2 DCP2 TP53I13 LYRM2 SOX21 KLHL28 SLC43A1 CFAP73 CXCR2P1 TCEAL9 CHRNB1 FRK DEMA1 SMARCA4
TNS3 SLC67A1-AS SLC4A2 NDST2 XPC FAM162A PMVK LGALS7 RPS13 S100P MYL9 COPS9 METTL5 GRB10 NLRP8 KCTD11 SYT17 MAP1LC3C CDC25C RPL26L1 CHRNA6 TOMM40L GPR37L1 KHSRP NUDT19
NR5A1 ATPAF1 JUN GPX6 TTC29 SPIN1 KRT19 CHERP NAXE NSDHL NFE2L2 STK32B TMEM94 RAD54L POLA2 TBX15 MYD88 PFN2 GLIPR2 OR2L8 TFPT TM2D3 SERINC4 COL6A1 CCDC47
TBC1D4 TBPL1 H1-9P HROB DNAJC1 MED11 LRRC61 SSU72 PLSCR4 LRTM1 MCL1 ADCY4 UST GNA15 MTHFR COX7B RHOB GTF2IRD2B ZNF556 SPANXN3 CXXC4 TSPYL6 FRS3 PRSS23 EGR2
C1orf198 CCIN TIPRL LCTL SHCBP1 PRMT2IP TRAPPC9 SNHG5 SIGLEC9 C6orf163 FBXO36 AKR1C4 ANO8 HSF1 COX6A1 NENF PIGK PRR15 ZSCAN16 CPSF1 ARL17A MLLT11 NT5C NACC1 NAV1
RASA3 H1-2 HOXD9 EFNA1 ARHGAP33 JAM2 ASPHD2 SULT1A1 POU5F1P4 SERPINB8 CNOT12 CA12 SPC24 LOC646999 PNMA2 PPM1F OXA1L LRRC28 NAT10 CROCCP2 PAFAH1B1 TMCO2 BDKRB2 ALDH1B1 NUDT5
WHAMM INSIG2 GPATCH3 SEC11A LAX1 SLC67A2 GPSM3 SPCS1 ADAP1 NMT1 BLCAP KCTD13 RNF135 PAIP2 NDUFAF3 CCDC54 MRPL28 SOX13 KCTD8 PLAC1 TMEM87B HSP90B1 OR1L1 SLC2A8 ZSCAN5A
CLCN2 DDAH1 CD53 INTS1 NEDD4L TERC TMEM209 TRIB1 DCUN1D5 ID2 WRAP53 FKBP8 STK32A NFKBIZ BRD2 RPL13 DYNLT1 MRS2 TBXAS1 DCLRE1B TRIM11 FAM120AOS BAG3 UBL4B SLC30A1
TBC1D2 DDX21 TOMM34 POM121L8P ZNF25 EIF4E3 COL9A3 ART4 FAM78B EVL PIP5K1A TNKS2 ADRB2 DRD1 C3orf22 ST3GAL6 SLC5A3 RPL13AP17 INSIG1 DEFB118 PIK3C2B EXOSC1 MCFD2 SLC29A1 FXYD6
NEK2 LY96 NUDT18 STC1 CSPG4P1Y UHRF2 UBE2J1 GPR150 THPO CDC50A ZNF621 MYBL2 MS4A15 VARS2 PYGO2 SLC29A3 MIX23 HHEX ZNF629 ZBTB8A S100A6 MR1 B4GALNT4 LOC153684 GNG3
MAMSTR KAT2A EIF3C GATAD2A ERC2 PODXL COX7C RANBP10 DHRS4L1 MAGEH1 TBC1D23 OTOP1 UBR7 SNAI3 SEC61G RABAC1 PLK1 SFT2D1 TBC1D14 DLG4 DTD1 GAST CFAP184 TDRD12 TMEM145
RPL7 PHIP RNPEP IGFBP1 GCHFR PRDX5 DNAJB9 GLOD4 TRMT5 UBE2B TAMALIN SLC37A4 SLC26A3 CYP26B1 SLC1A3 SDCCAG8 GDF11 UCHL3 MFN1 MAPK8IP1 IL10 RILPL1 TAF7 TMEM205 PCF11
